Gene set: Genes Changed In The Liver Of zQ175 Neo- Mice Vs WT GSE123657
Species: Mus musculus
Database: Enrichr library HDSigDB Mouse 2021
Study: GSE123657
Set type: gene signatures collected for Huntington's disease research
Resource: https://www.hdinhd.org/

Genes (154):
Mknk2, Gys2, Alas1, Smo, Ddx24, Nscme3l, Lipg, Tube1, Prkn, Imp3, Tns2, Htt, Syne3, Dyrk1b, Slc16a6, Pgap1, Itpk1, Dr1, Leprotl1, Ptch1, Lgalsl2, Akap8l, Ppp1r3c, Rnf186, Per2,
Naa40, Cd164, Rasip1, Rbm47, Agap3, Nek4, Cry2, Chchd2l2, Por, Tef, Spon2, Mlh3, Nt5m, Gemin5, Qsox2, G3bp2, Serpine1, Usp2, Pcyt2, Plekhg3, Dusp2, Jade1, Usp38, Mcm4, Pmaip1,
Tob2, Ppargc1b, Rapgef1, Rnf39, Mafb, Pnpla2, Lrp4, Abitram, Adamtsl2, Nr1d2, Egln2, Intu, Plat, Nectin1, Bnip3, Dazap1, Slc45a3, Msantd4, Caprin1, Tubb2a, Cx3cr1, Arhgap24, Itga5, Ciart, Slc25a45,
Dnmt3b, Slc30a10, Nr1d1, Tubgcp6, Ankrd46, Klf11, Mad2l2, Dtx4, Xtbd1, Dexi, Chchd3, Per1, Frzb, Rfxank, Abhd1, Npas2, Hsd3b7, Ift81, Tyw2, Mtrr, Cldn1, Rhbdd2, Pisd, Ppard, Auh,
Slc34a2, Zbtb5, Grb7, Wdr19, Dbp, Clpx, Nos3, Lad1, Insig2, Rufy2, Clk4, Klrc1, Slc16a1, Grk5, Tank, Mrm2, Sertad2, Plxnb1, Mrps2, Slc25a3, Loxl4, Pcsk4, Nampt, Ahr, Mreg,
Hdhd3, Triobp, Dedd2, Stub1, Tbc1d10a, Bhlhe40, Wee1, Ston2, Bhlhe41, Sox7, Ndufc2, Asap2, Narf, Atxn7l1, Nhlrc2, Mcoln1, Txnip, Coq10b, Syde2, Per3, Ndufv2, Prox1, Lrig2, Dgkd, Blcap,
Hnrnpk, Agpat2, Pdgfc, Atraid
